# IKZF3 KD HUMAN GSE50588 CREEDSID GENE 2818 DOWN

Organism: Homo sapiens
Source: ChEA3 benchmark signatures
Content: genes that go down after a single transcription factor is knocked out, knocked down or overexpressed (GEO study)

Genes (267):
ABHD6 ABLIM1 ABRAXAS1 ACP5 ADCY3 ADGRG1 ADM AIRE ALPP ARHGAP9 AXIN1 BAIAP2L1 BCDIN3D BRAT1 CBX7 CCDC125 CCDC167 CCDC34 CCDC69 CCL22 CCL5 CD226 CD27 CD68 CDCA7
CDK1 CDK5RAP2 CDK5RAP3 CENPA CEP57 CFAP20 CFDP1 CHAF1B CHI3L2 CHKA CHRNA5 CLDN15 CLEC2D CLIC6 CMKLR2 CMPK2 CNBP CNTRL CREBZF CTDSPL2 CTTN CXCR5 DAPP1 DDIT3 DDX51
DHX33 DMC1 DTWD2 DUSP16 E2F2 ECHDC2 EEF1A2 EEIG1 EID2B EMG1 ENO2 ERAP2 FAAH2 FARSB FCAR FCER2 FDPS FHL2 FKBP14 FKTN FNBP4 GADD45B GATM GDF15 GINS2
GJC1 GMNN GNG7 GOLGA6L6 GOLGA8B GPER1 GPR137B GRHPR GRK5 HAUS2 HELZ2 HINT3 HMOX1 HNRNPA2B1 HSD17B7 HSD17B7P2 HSPD1 ICAM2 IKZF3 IL12A IL17RD IL18 INHBE INO80D INTS6
IRAG2 IRF5 ITIH5 ITPR3 KCNH6 KCNV1 LBR LEP LILRB3 LINC01018 LMOD3 LPGAT1 LRRC26 LRRC74BNL LSM5 LY86 LYRM1 MAP4K1 MAPK12 MAPK8IP3 MAT2A MCM8 MCMDC2 MDFIC MIR155HG
MMD MMP7 MSL3 MUC13 MYBL2 MYC MYLIP NAE1 NARS1 NDUFAF4 NEUROG2 NFKBIE NINJ2 NLRP8 NMI NOL6 NOP16 NOP2 NOP58 NPIPB5 NR2C2AP NSMAF ORC6 OSBPL11 P2RY11
PADI4 PANK1 PARP14 PAXBP1 PDE4C PDHA1 PGAP2 PGS1 PHF13 PIGV PIK3AP1 PIMREG PLIN5 PLTP PNKD PNPT1 POFUT1 PPM1D PPP1R11 PPP1R15A PPP2R3C PPRC1 PRMT6 PSIP1 PTPN22
PTRH2 PUS1 PYROXD1 RBM4B RBPMS2 RESF1 RFWD3 ROCK2 RPL23AP64 RPL29 RPL39L RPS24 RPS7 RSRP1 S100A4 S100PBP SCIMP SDCBP SEMA3E SERPINB10 SERPINE2 SERTAD2 SFPQ SGO1 SIGLEC10
SIVA1 SKAP1 SLAMF7 SLBP SLC25A25 SLC44A4 SLC4A5 SLC7A1 SNHG1 SNHG17 SNORA24 SNORA73B SNX11 SPI1 SQSTM1 ST6GAL1 STAMBPL1 STX4 SUGP2 TAF15 TATDN1 TBC1D32 TENT4A TIMM10 TMA16
TMBIM1 TMEM154 TMEM17 TMEM181 TMOD1 TMTC3 TNFRSF1B TNFSF14 TNFSF4 TPP1 TRIP13 TRMT1 TRMT6 TSLIG3C TXNDC12 U2AF1L4 UFM1 USP49 VAMP1 VRK2 WDHD1 WTAP XPNPEP3 XRCC2 XTBD1
YIPF6 YJU2B YY1 ZBP1 ZBTB32 ZCCHC8 ZFP36 ZFP36L1 ZMYND19 ZNF226 ZNF549 ZNF593 ZNF652 ZNF679 ZNF69 ZNF721 ZNF876P
